Gene list: CPC006 HEPG2 6H-pac 1-10.0
Species: Homo sapiens
Database: Enrichr library LINCS L1000 Chem Pert
Set type: genes differentially expressed after treatment with a drug or compound
Resource: https://clue.io/

Up-regulated or higher (43):
ABCA4 ADCY9 ADH5 APOA1 ARHGEF16 ARID1A ATP11B BHMT BIRC2 C19orf53 CASP10 CCDC81 CCZ1 CD55 CEP76 CNOT4 DSP EDRF1 EIF3M ELK4 ELOVL6 ERAL1 ESR1 FAIM FKBP1A
FLJ42627 GADD45B GRN GTF2H3 HTR3A KARS1 LAMB4 LARP1 NKAPD1 OPRM1 PAX4 PLCE1 PRPF18 RAP1GAP RREB1 SLC26A1 STAMBP TLCD3A

Down-regulated or lower (26):
BCAT2, ADA, CRHR1, HDGFL3, SRCAP, KIF18B, PRKACA, ANXA2P1, ITCH, PDE4DIP, NPAS2, PATJ, FOSL1, KDM4B, PKLR, PIN1P1, BCAR3, DNAAF2, SESN1, HBB, TAF6, GCFC2, NEU2, POU5F1P4, EGFR,
MYL9
